# NCLN

Organism: Homo sapiens
Source: Harmonizome dataset CM4AI KOLF21J CRISPRi Gene Perturbation Atlas
Set type: gene perturbation
Association: gene-gene perturbation associations by differential expression of gene A following perturbation of gene B
Measurement: gene expression by RNA-seq

nicalin.  (NCBI Entrez Gene Database, 56926)

Increased expression (247):
FIMP1 FAM9B SLC22A1 LRRN4CL SLC6A12 PAGE4 HUS1B KCNE1 PDZRN4 UTS2B EMCN ODAPH NDST4 ANO3 LY6G5C PADI4 DCAF12L2 ABCC11 GUCY1A1 OR14A2 KCNK9 HSD3B7 TSPAN16 TMEM176A MYO7A
CST11 SERPINE3 H3C13 OR1C1 AOC1 PROZ GPR6 ASAH2 XKR3 SCARA5 ASCL2 ASCL1 GPR37L1 OR51M1 WFDC11 ACSL5 NTRK1 ANKRD2 TAF9B SLFN11 FOXP3 TMPRSS12 TMPRSS15 LMNTD1 SLC6A7
CARD16 PPP1R3A SLC5A9 KCNK15 SMPX ABCA8 SYCP2 SH3TC1 LOC124900192 MS4A15 C3orf22 DUSP10 HAS1 SLC9A9 AWAT2 GPR26 TNFRSF18 MAGEB1 TMEM229A GJB5 KCNJ4 CDKN2A GPR83 DDN NR4A3
TXNDC2 JCHAIN GATA3 VSX1 FABP1 CRYGB GPR151 MUC22 DLK2 LIPC PRG4 TCP11 FOXD2 CHAT COXFA4L3 ITGB3 SPEF1 KCNV1 HK3 SAMD5 KLK6 SPEGNB C20orf144 TMA7B RAB40AL
P2RX6 CER1 COL17A1 CFAP97D2 ALOXE3 DRD3 SLC36A3 SLC17A8 PLA2G12B GJC2 FAM90A12 SLC17A3 CNGB1 PPP1R27 KCNA7 CSNK2A2IP MSMP CLEC1A BCL2L15 CIMAP1A CIMIP1 CTSE PENK GPR65 CIMIP7
SIGLEC15 TRIM50 APOC2 CD8B2 NACA2 RPA4 SLURP2 CABP7 TIGIT CFAP65 CPZ HAO1 KRT14 PAG1 GPR35 SPI1 SLFN12L ASB11 SUN3 SRGN SPRR2F LRRC43 CCN5 SULT2A1 CALHM3
PCP2 FYB2 CTAGE4 QSOX2 CFAP107 CRYBB3 ZNF723 CFAP141 CST1 DYNLT4 OR56A4 MRLN ARHGAP20 CCL27 DNAI4 RERGL AGFG2 CCDC144A TAF8 CA9 TPTE2 TNMD ECE2 DNAH5 ZNF365
IL7 AMPH NANOS1 KDSR PDGFA AHNAK AKT3 POLL GRID2 UNC119B LAMTOR4 NDUFS3 RND2 RRP36 RPUSD4 FER PLPBP UBE2C RUFY4 RHCG ZNF696 NLRP14 FNDC7 SEPTIN5 NTHL1
PKHD1L1 PLEKHM3 STX5 CYFIP1 ETS1 NCOA2 MANBA H2AJ ZNF333 CTBS GALNT2 CMYA5 MBP PRTN3 TCEANC2 FADS6 CASR FOXI3 RGL3 SIRT3 C1orf94 AKAP14 LMTK3 BIN1 DAPK3
COX16 MKKS LHFPL3 BMP7 NDUFAF2 ANO8 RREB1 SH3RF1 PRR14 MAP3K8 ETNK2 MOB3B VSTM2B MAP3K11 TCN2 CELF2 EVA1A OTUD7A LIG1 PNMA8A GJC1 PRKAR1B

Decreased expression (128):
KLHL35, CSRNP1, RASD2, FAM43B, MUCL3, NPAP1, CD160, CACNA1F, HECTD1, ADGB, TSHZ1, SERPINA10, RHOB, SHISA6, TGM2, LAMP3, EQTN, SOX7, C19orf73, HASPIN, ERVW-1, TRPC7, NHLH1, AWAT1, ACTA1,
CYP2F1, SLC35D3, ZNF436, SPMAP2L, FAM153A, P2RY8, EPX, ERICH6, SPTBN5, SLC25A34, VMO1, HCK, RAD21L1, CCDC178, DRD4, UFSP1, CD248, ACHE, GJB7, NUSAP1, MTFMT, RBFOX3, MYO1H, PLCL1, DHRS12,
CDHR1, KPNB1, B3GNT4, TGOLN2, GOLGA5, ARSK, BCAT2, TMEM234, H2BC10, DOC2B, MSN, ING3, RPLP0, DYRK4, IRF7, GNG3, POMT1, OSER1, DCUN1D2, PCGF3, ZNF846, CLUH, TNFSF13B, HECA, FLCN,
PTCD1, MFSD12, ST8SIA4, AGPAT1, HIGD1B, SCN2A, BRINP3, OXTR, PCDHGB7, CHST13, CPVL, ACSF2, MINPP1, DNAJC12, SYT9, ADAMTS15, PPIB, CHLSN, LIPA, WBP4, SEPHS2, CAMK1D, EID3, KIAA0408, SHANK2,
THSD7B, RC3H1, LMO2, CLDN12, CCNY, AMOT, SLC16A1, DBP, TTLL4, CCNT2, PPIL3, APP, MICALL1, RPL10A, TCP10L, PLD3, SEC14L6, PRICKLE2, FBXO43, KLK1, RPS6, CLN5, RBM12, STK32C, RNF216,
IFT80, TUBA1C, CLDN6
